Organism: Homo sapiens
Source: Enrichr library LINCS L1000 Chem Pert
Set type: genes differentially expressed after treatment with a drug or compound
Resource: https://clue.io/

Up-regulated or higher (20):
ABCC6 ACTL7A ADD3 ALDH6A1 APOE ARHGAP35 ATF1 ATP1A1 CALCRL CCDC144A CLDN7 CRY2 DUSP22 EN2 HNRNPH3 KIF18B MYCBP NOS3 PTK2B RARB

Down-regulated or lower (9):
ANKRD12, ATP2B2, FOLH1, GABRG2, GJB3, KYAT3, LYRM1, SESN1, TRAM2

Set: CPC012 PC3 24H-BRD-K69888333-10.0
